Gene set: KRTAP5-8
Species: Homo sapiens
Database: Harmonizome dataset LINCS L1000 CMAP CRISPR Knockout Consensus Signatures
Description: keratin associated protein 5-8 (NCBI Entrez Gene Database, 57830)
Link: https://ncbi.nlm.nih.gov/gene/57830
Set type: gene perturbation
Association: gene-gene associations by differential expression of gene A following perturbation of gene B
Measurement: gene expression by L1000 assay

Increased expression (250):
CHP1, CASP10, NVL, CCL20, BPHL, ACKR3, CLEC2B, NEDD9, STEAP1, TUBB2A, TLCD3A, CXADR, MNAT1, F2RL1, CXCL8, RGS10, CEMIP, MUC4, POSTN, MMP11, TXN, FCGBP, TNFSF4, CNIH4, NQO2,
GMFG, CXCL3, RPS5, SPARC, RPP40, PSMB9, CIAO3, ERAP2, PRAME, LRP4, ELF3, LCN2, ITM2C, TESC, CXCL14, NDUFB1, RPL36, EYA2, ACTA2, DEGS1, FAM162A, CTSK, ASRGL1, ABHD4, NRN1,
NUDT4, GTF2H5, AK4, MXRA5, C1QTNF3, PLAAT4, GCNT3, COX7B, LPAR6, TKTL1, CD3D, S100A10, CRIP1, CLEC11A, EVI2A, DHDDS, THBS2, CSTA, CTSV, NDUFB5, ARHGEF6, CAMK2N1, AKR1C3, AAMDC, CFI,
CALML5, GRB7, MTARC1, LCP2, DHRS7, AKAP12, TFDP2, UCHL1, GCH1, HLA-B, ABLIM1, SAR1B, ATP5F1C, CYTL1, EAF2, SNRPD2, AHNAK2, RPS27L, NSG1, COL5A2, SLC12A2, HLA-DRA, MX2, SLC6A14, SLC25A46,
BEX3, ARHGAP15, RNASET2, RAMP1, NPIPB3, ACOT13, PSMA6, EAPP, MME, UQCR11, FGF1, EMX2, MDK, GNAS, CST1, CYP1A1, HSD11B2, NDUFB3, RRAS2, CA9, CALD1, ARHGEF3, PRG2, PCNA, VWA5A,
TNFSF10, CA12, NDUFAB1, ARPP19, TCIM, LSM1, RNH1, ADAM28, COX7A2, DNAJC7, OSBPL8, GPSM3, TAP1, NQO1, PSMD10, SCD5, ATP2B4, TSPAN8, CYP24A1, WDR26, RPL26L1, DPEP1, SNRPB2, LYRM4, CLNS1A,
MRPS33, FXYD3, PDZK1IP1, CD58, BAMBI, EXOSC4, ANGPTL2, TCTN2, MPHOSPH6, INAVA, EPPK1, SAMM50, NIT2, MSX1, TNFAIP3, COCH, IRF1, CEACAM5, TTC1, SCGB2A1, WASHC3, CLDN4, ATOX1, RHOC, IL2RG,
TARBP1, NMB, HLA-E, FOS, BCL2A1, UFD1, PRKCQ, LCP1, GREM1, KRT2, SORD, PODXL, NOX4, MYRF, SLIRP, ECI2, SERPINB6, G3BP1, TIMM8B, SERPINA3, KLK10, PTPRZ1, MDFIC, MICA, PIEZO1,
STOM, BCL11B, TBCA, ARPC5, NTS, PTGER3, ITIH5, ROBO1, HOXB7, NDUFB2, ITGA4, FBXO28, MORC4, ZNF467, TP53I3, TRMT2B, PSMA5, MYO1B, GYPC, CNN3, AKR1B10, PSMB7, CKS2, KLK8, HSPA2,
AQP5, CEACAM1, IKBKE, VAMP5, DHRS9, RIPK4, HLA-DRB1, ENTPD1, CCND2, GPR137B, GPRC5B, CCNG1, PTGES, ERBIN, GJA1, NPM1, CARD8, FZD5, DPH5, COX5B, TDP1, LSM7, CLMN, LSM3, TMEM126B

Decreased expression (250):
AREG, SLC38A1, KRT14, STC2, IGFBP4, SIRT3, CTSZ, HMGCS2, CPB1, ANPEP, MEF2C, TGFBI, H1-0, EREG, GAREM1, NR2F1, CLU, APLP2, C1QA, EEF1A2, ATP8A1, RNPS1, IRAK1, NBPF10, BASP1,
PRKCZ, MYBL1, TPBG, KRT18, DHRS2, ACADVL, C7, RGS13, C1QB, MET, HYOU1, AQP1, COL4A3, KLHL41, TES, SRC, RHOBTB3, ACTA1, PLXNB2, ENG, PPP1R3C, NIT1, TSPYL5, BICC1, NUSAP1,
NNMT, RTN4, ACKR1, G0S2, PRR16, CHI3L1, RNASE1, BGN, ABAT, HMGB1, MB, TIMP1, RAB8A, DNMT1, RB1, KRAS, SRD5A1, SLC39A8, LY6E, TMCC1, CYP2B6, TTN, GRIA2, PHACTR2, IFI30,
COL14A1, IL7R, CHGB, NTRK2, SETBP1, HSPA1A, DNAJA3, ABCB1, ZMIZ1, LDOC1, ELN, HSD11B1, MAP3K5, MAP7, TM4SF1, TNNC1, NUCKS1, TNNI2, MYL2, CCP110, PBX1, FCN3, ZEB2, ADCY9, DDAH1,
MYOT, RAP1GAP2, CLPX, CCL19, PDE4DIP, GLS, PPM1B, TBX3, CACNA1D, KCNK3, NUPR1, GPSM2, ZBTB35, CPM, SHMT2, MGLL, MYBPC1, PAX5, CBS, NFATC3, PFN2, RAPGEF5, PKD2, BCAT2, F13A1,
H2AJ, NAA15, CCDC69, AK1, GLS2, AZGP1, TFF3, TMEM176B, TENT4A, GOT1, XYLT1, CUX1, FXYD6, CDC20, PPL, LAMP1, SLC3A1, RIMS3, ABCC3, PRSS3, FHL1, ACTC1, ENO3, ACTN4, SLC37A4,
MYL1, IL1R1, CCL18, CRISP3, SFRP1, RYR1, PROM1, TTC39A, GAS6, IKZF1, SORL1, TSFM, AHR, OXA1L, PLPP3, SLC7A5, FXYD1, MT1M, FBXO21, CKM, RAB14, BRD4, EPAS1, CRH, NUP107,
FTO, MAGEA3, LRIG1, CD163, DVL1, SEC24D, TCF4, DNAJB14, VEGFC, FBN2, OLFM1, PIK3R1, FAM107A, PAFAH1B1, SLC39A6, YEATS4, LMAN1, ENTPD4, SLC46A3, CXCL12, CA3, EHD3, SPARCL1, ATP6AP1, PRPF3,
CD72, MID1IP1, PRC1, APOLD1, PDZK1, HGF, TACSTD2, FNDC3A, BANK1, TGM2, EIF4G1, LEPR, IRS1, NUDT9, APOD, CACNA2D2, CDS1, TLE4, JMJD6, CRISPLD2, EHHADH, MCFD2, TAGLN, CCL13, STAT6,
PID1, PKM, CRTC3, LYZ, GATM, CRP, CCDC88A, SERPINA1, CST3, ARID1A, SMARCC2, GRB14, PLIN2, KCND3, DHCR24, LRRC47, NMU, NDP, PFKM, RGS4, UPF3A, MYH2, SDHA, SLC16A6, CFD
